Organism: Homo sapiens
Source: Harmonizome dataset LINCS L1000 CMAP Chemical Perturbation Consensus Signatures
Set type: small molecule perturbation
Association: gene-small molecule associations by differential expression of gene following small molecule perturbation
Measurement: gene expression by L1000 assay

Increased expression (236):
RBM25, PEPD, MAPK1IP1L, FAM193B, PRCC, FMR1, SUSD6, NUP62, WDR59, PPP2R1B, GMNN, CNOT6, AREL1, MAP3K4, HELZ, TERF1, KPNA2, SETD1B, BCLAF1, MAP3K9, SUPT16H, SIN3B, ZCCHC14, KLHL3, TMEM120B,
RAF1, OXTR, XPO1, MDN1, AUTS2, DDX41, DNMT3B, CENPT, OTUD4, KMT2B, FBXW2, TYK2, CLINT1, CUL3, HSP90B2P, PIP4K2B, AP5M1, TROAP, BCOR, ASPM, SF3B4, RANBP2, TBC1D2B, PTPN21, PNN,
PLCB4, ZNF550, DICER1, PASK, HNRNPH3, MAP3K5, PRL, PTK2B, USP32P2, SLC30A5, NUP153, RBM26, DAZL, ATG4B, HLTF, PLXNA1, CCNL2, GSE1, MECP2, KLHL12, KIAA1549L, KRTAP5-9, ATP1A1, ITGB5, MRFAP1L1,
ATP6V1A, RBM4B, PANK3, SMNDC1, ANKRD12, CPNE3, ZNF83, SLAMF1, PIKFYVE, FARP2, TOPORS, IFNA2, ZNF23, MYH4, VGLL3, DCAF4, SRSF11, ARID1A, EPB41L5, BICRA, DMXL1, BACE1, POMT1, UBXN2B, FAM131B,
PARP1, USP10, IKZF2, DYRK1A, LGR4, TPX2, FAF2, ZCCHC2, RECK, RASA1, CKAP5, CLCNKB, STK25, SPTSSA, TAF4, SAR1B, CHTOP, FASTKD1, OPN1SW, FBXW11, MSH6, ZNF354A, CCDC6, RAD54B, NPLOC4,
GPC1, SAP30L-AS1, CSAD, HACD2, SNX19, API5, RAD21, HS3ST3A1, MAML1, APMAP, SMG7, LUC7L3, CRMP1, PAXBP1, SHROOM2, SF3B1, ARFGEF1, PBX3, DCP2, MTERF4, PITPNB, KATNIP, KIDINS220, CHERP, RAD54L2,
PNPLA6, DCAF15, ARMC9, ACBD3, SNORA21, BRWD1, USP22, SRPRB, LYPLA1, RFX7, ARID3A, ZNF480, ZNF335, UBR5, CYP3A7, ZNF443, CDK12, ACSL4, CETN3, PIAS3, PRP4K, POU5F1B, ARHGAP33, UNC13B, POU5F1P3,
ITSN1, PLPPR4, MARK3, GCDH, TWIST1, SUN1, ARHGEF11, TMEM168, DEFB1, FOXI1, ADAR, FNTB, ZNF211, PRPF40A, YTHDF3, ROCK1, HNRNPH1, CAND2, HNRNPA2B1, CBR1, HMGB3, FAM30A, CSTF3, NISCH, RBM12B,
RPRD2, FNBP4, MORC3, ZXDB, KNG1, GAPVD1, TGFB1, FNBP1, UPB1, PRR14L, FERMT2, MYO9B, CARM1, GLDC, SS18L1, GTF2H2B, STX16, SEC14L1P1, DHX16, ZNF217, EIF4G2, ZNF460, CLC, SGSM2, UNC119B,
F5, SON, CTPS1, SPG7, TSPYL5, ZSWIM8, ANGPTL3, PTPN14, WDR91, TRIM22, ULK1

Decreased expression (238):
RFC2, TWF2, ZNF91, TAPBPL, CHRNB1, HEMK1, PARN, METRN, DNAJC1, PDIA2, ATF3, PDE1B, DIO3, TSC22D1, STYXL1, PRR34, HAAO, SORD, LMAN1L, SDF2L1, LIPF, COPS6, RAB32, BARX1, DDOST,
RSL1D1, HS1BP3, LRRC23, BAG1, NDUFAF3, LYZ, ZKSCAN1, STAMBP, CCDC85B, SECTM1, PDE4D, MANF, CASP4, NME6, CYB561D2, TMEM62, ABHD14A, MPI, NRXN1, VPS11, LRRC17, GTF3A, TMEM121, SIL1, MSRB2,
EFCAB6, FKBP2, HES1, FOS, ROM1, OARD1, TMC6, CLIC1, CETN2, ABCG2, IL1B, IGF2BP1, PTN, ING4, FIS1, NT5C, GAST, TMEM186, CCN6, AGAP2, EPM2A, VPS35, ESPN, DAP3, GEMIN7,
HOXC5, HOXC11, G6PC2, GSDMD, SOX9, SNCAIP, TSR3, TBX2, VAMP8, H1-0, PPID, TMED3, ABHD11, SLC25A13, TINAGL1, SLC50A1, RTF2, UNKL, CFAP70, STON1, NAGLU, ACVR2B-AS1, SFMBT1, STOML1, CLDN4,
LIAS, CHST11, MZT2A, EVA1B, ZNF593, SERPINB1, NR2F1, PLEKHA5, FRZB, COLGALT2, FOXF1, ADCK2, RHOB, DSN1, PMP22, IQCK, CDH22, SAT1, TBL1X, WWOX, CTSS, DNAJC22, CHRNA2, PALLD, LTBR,
CERS6, PTPRCAP, ANKRD1, SLC52A2, PLA2G7, XPA, CLCN4, MIPEP, NFKBIE, S100A6, MAFF, RPAIN, PRKACG, MCAM, NAALADL1, LGR5, LAX1, ADM2, FAM107A, MRTO4, AMOT, EIPR1, AMDHD2, ERGIC3, BSPRY,
PYCR3, DERA, LRP2BP, TRIP4, FBN2, KRT10, GABRD, EIF3I, PDE6B, SHARPIN, TNFRSF14, UNC5B, HEXB, TPPP, GNPDA1, CNPPD1, USP14, PPARG, NHERF4, CYSLTR2, RAB29, GYPC, PKD2L1, BBOX1, HYAL2,
FAM174C, NUDT18, DIXDC1, PSMC3IP, NUBPL, ICAM2, NSMCE4A, NAA80, PKIG, CPA4, CD160, OTULINL, MR1, TNS4, HRH2, ATP1A2, UPK3A, SIX5, TGFA, ZMYND10, APOO, FCER1G, MORN1, RFPL3, REEP2,
PDLIM1, CCDC92, TLE5, ZNF768, C6orf47, ZMAT5, TNFRSF21, ARHGAP21, TRPV6, IL1RAPL1, KBTBD11, GPR162, MRPL40, ADGRE5, AARSD1, SCN2B, TMEM100, NFE2L2, CPLX2, TSPAN31, DENND5B, FAIM2, NRIP2, AGO4, SLC35D2,
ESR2, COX7A2L, PEX10, AVPI1, MAK, TOR4A, VILL, CSF2, PRUNE2, GPRC5B, MATN4, ORAI3, LYZL6

Gene list: BRD-K09607752
